Set: Ezh2 Deficiency mouse GSE30076 sample 391
Species: Mus musculus
Database: Enrichr library Gene Perturbations from GEO
Study: GSE30076
Set type: genes differentially expressed after knockdown, knockout, mutation or overexpression of the named gene
Resource: http://www.ncbi.nlm.nih.gov/geo/

Up-regulated or higher (421):
Tchhl1 Me2 Adamts1 Matn2 Mfap5 Cd24a Zfp991 Lgals3bp Mmp14 Mki67 Sulf2 Unc13b Myof Errfi1 Fgl2 Ccn2 Xlr3b H3c14 Sulf1 Reck Rgs12 Ttc9 Otud1 Col3a1 Dok5
Cds1 Snora16a Fn1 Col1a2 Cip2a Prkcq Sik1 Igfbp4 Mest Lox Skil Atf3 Trim59 Prg4 Dnajb1 Ackr5 Dio2 6430706D22Rik Plk2 Loxl2 Enah Syngr1 Tubb2b Olfml3 Tgfbi
Vim Clec3a H3c11 Casq1 Nap1l5 Cpxm2 Lbp Kif23 Tgfb2 Clic5 Fnip2 Ctla2a Plvap Vegfd Col14a1 Cdh11 Pcolce Vmn1r58 Serpine1 Rbp7 Col1a1 Eps8l1 Col6a3 Elovl6 Ifit3
Hells Fzd1 Cdkn2c Crip1 Btg2 Tnfaip6 Fzd2 P4ha1 Col15a1 Prnp Castor1 D17H6S56E-5 Apod Ccdc80 Ttll7 Tenm3 Nppa Tent5c H19 Egr2 Stk32b Scn4b Gyg1 Fstl1 Mt2
Cd9 Postn Rny1 Bmp5 Tgfb3 Bub1 Loxl1 Cytl1 Jun Gypa Spry4 Txndc5 Nid2 Sertad4 Prkab2 Snord15a Col12a1 Itih2 Gpc3 Adam26b Lyz1 Serping1 Scn1b Lrp8 Ptger4
Rnu2-10 Aebp1 Slc24a2 Sprr1a Meox1 Rbp1 Lhfpl2 Vaultrc5 Map1a Acaca Ltbp4 Pamr1 Igf2 Tspan5 S100a10 Ifi27l2a Dynll1 Sfrp2 Pfkp Smoc1 Zfhx4 3110040M04Rik Plat Tmem176a Ptgs2
Calhm5 Tuft1 Tmem176b Naaladl2 Mir675 Col6a2 Ctsk Emp1 Tbx15 Ltbp2 Shisa3 Arhgap11a H3c10 Cfhr2 Ms4a6d Col4a1 Igsf1 Soat1 Aqp8 Cemip2 Sema3d Timp2 Ifit1 Alas2 Rxfp1
H3c3 Sparc Fasn Slc1a5 Serpina3n C1qtnf6 Anln Ube2l6 Igfbp6 Pramel19 Ca3 Ca13 Myoc Clic1 H2bc18 Tnnt1 Scgb1c1 Bdh1 Casp12 Ceacam15 Amot Cilp Gpnmb Ppfibp1 Lrp1
Tmem108 Zdhhc2 Tspan17 Ankrd1 Agmo Mgp Vcam1 Top2a C4a Procr Tac1 Tmem45a Ahsg Pkhd1l1 Baiap2l1 1700025G04Rik Adamtsl2 Nrn1 Dap Snord22 Eng Ncam1 Svep1 Dkk3 Ndn
Ccna2 Selenow Acta1 Nr4a1 Mfap4 Tspan2 Angptl7 Pdlim3 Tnfrsf12a Col4a4 Tubb2a-ps2 Pdlim7 Emilin1 Kcnt2 Pmepa1 Antxr1 Itpripl2 Ier2 Knl1 Snord47 Ncapg2 Xist Fbln2 H2bc23 Itgbl1
Wfdc17 Enpp1 Cyp1b1 Ifitm3 F2r Tpx2 Rorb Aspn Grk5 Mstn Uchl1 Maged2 Nuf2 Pde3b Scd1 Ntmt2 Nabp1 BC022713 Gxylt2 Gask1b Egr1 Lamc2 Kdelr3 Col8a1 Sdc4
Thbs1 Resf1 Ifi213 Ca5b Id2 Pitx2 Foxc1 Fos Capg Anxa2 Adamts2 Dapp1 Bicc1 Stmn1 Rcn3 Ccnd2 S100a11 Gpm6a Or2a14 Phlda3 Vwf Bgn Xirp2 Bub1b H3c8
AW551984 Prlr Itih5 Qsox1 Mir703 Serpinf1 Cdkn1a Fxyd6 Islr Slit2 Npr3 H2-Q6 Nedd9 Pi15 Nox4 Mmp2 Slc15a2 Vcan Eln Anxa1 Fhl1 Prps2 Xlr Pnp Nppb
Ankrd45 Plxnc1 Npy4r Snord16a Myl9 Bmx Enpp6 Tagln2 Ece1 Igfbp5 Col6a1 Ier5 Gpc6 Timp1 Vsig4 Col5a2 Lipa Lrrc2 Cfh Smad7 Sfrp1 Spc25 Pla2g4a Zfp600 Fbln5
Ecm1 Dpysl3 Fibin Ncapg Racgap1 Ccnb2 Fndc1 Rps6ka2 Cd109 Krt18 Snord1b Ace Ephx1 Lgals1 Nr4a3 Clmp S100a6 Alx1 Pdk3 Tnc Adipoq H4c6 Mybpc2 Etv1 Nrg1
Tmem171 H3c6 Serpinb6b Xlr4c Thbs4 Igfbp7 Ptn Tmem196 Myh7 Wif1 Pbk Adcy7 Myot Id3 Gpx3 H3c2 Tmsb10 Fbn2 Lum Flrt2 Clca2 Ctsz Map1b Fxyd5 Ostm1
Ect2 Bhlhe40 Mfap2 Comp Dbn1 Apold1 Ccn1 Six1 Rcan1 Tubb2a Bex4 Aff2 H1f5 Gcnt1 Ifit2 Eya1 Lgals9 Ano5 Frzb Fmod Tmem254

Down-regulated or lower (178):
Shld1 Mir1a-2 Gm3002 Stk39 Fitm1 Nadk2 Ifi205 Ret Paqr9 Nedd4 Ccnb1ip1 Hddc3 Nt5c1a Fign Rgs2 Tcaim Igsf23 Adra1a Ddc Gm2011 Eif2s3y Dgke Slc27a1 Ctnna3 Bcl2l11
Vwa8 Ttn Epn3 Gm10400 Gpr22 Iigp1b Obox7 Impa2 Slc60a2-ps2 Aox1 Dglucy Fitm2 Angpt1 Mir133a-1 Dus4l Pdzrn4 Cpeb3 Nxpe4 Maob Frem2 Nqo1 Med12l Mir680-2 Osbpl3 9530091C08Rik
Tmx1 Trim7 Pts Dnajc28 Or5h23 Myh7b Map1lc3a Kcnv2 Rpl3l GM10210 Fgf13 Agtpbp1 Mtm1 Amy1 Plbd1 P2ry1 Mrgprh Cxcl14 Pdk4 Khdrbs3 Pkig Arhgap20 Clcn1 Slc38a3 Dsg2
Kcnd2 Pkd2l2 Plin5 Lrtm1 Timp4 Gadd45a Wfdc1 Mapk10 Ppm1k Fkbp4 Smim3 Egf Or5t15 Tnfaip8 Gdap10 Bmp10 Crhr2 Cd274 Abhd18 Drc8 Il22b Fbp2 H2bc21 Retnla Prr33
Defb11 Asb15 Atpsckmt Ppip5k2 A930018M24Rik Cmtm8 Glt28d2 Tmeff1 Asb11 Syde2 Il15 Mir181b-2 Acot3 Decr1 Fyco1 Gpcpd1 Gdpd3 Acot1 Gcdh A330023F24Rik BC023105 Kdm5d Plekha7 Phkg1 Lgals6
Clnk Fbxo44 Mir181b-1 Bckdhb Ddx3y Hnmt Ech1 Kcnip2 Acot2 Igkv4-55 Zfp626 Spta1 Slc25a22 Corin Gramd1b Smco1 Rbfox1 1700031F05Rik Lrat As3mt Cmbl Uty Mir677 Fhod3 Pde1c
D630028G08Rik Armh4 Plscr2 Tnni3k Mlycd Gpt Erbb4 4631405J19Rik Zfp612 Mir29c Clec12b Mir490 Hjv Rarb Kcnj5 Scarna17 Bckdha Slc16a10 Sprr2e Ces1d Ucp3 Mccc1 A530016L24Rik Cecr2 Mme
Lypd8l Mir30e Kcnj2
